Gene list: GSE150688 2 V 0 URSOLIC ACID MOUSE
Species: Mus musculus
Database: Enrichr library RummaGEO DrugPerturbations 2025
Study: GSE150688
Set type: genes differentially expressed after treatment with a drug or compound
Resource: https://rummageo.com/

Up-regulated or higher (349):
Rpl7l1, Stat3, Mybl2, Dph3, Cdh18, B4galnt4, Egr2, Hgf, Cemip, Ahsa1, Ldhc, Ednrb, Dis3, Lgmn, Il19, Anxa5, Gml, Cxcl14, Chaf1b, Gns, Stip1, Mag, Ovol3, Mmp14, Tubb6,
Gar1, Npr1, Ehd3, Mnt, Rrs1, Dse, Nop2, Skp2, Eif2b4, Tll1, Btg3, Psmc4, Ctla4, Eif4a1, Reps1, Lmcd1, Scoc, S1pr1, Eps15, Csf3, Atp8b2, Phlda1, Smchd1, Prrx2, Vac14,
Crispld2, Strap, E2f1, Ddias, Pak6, Pop1, Gfap, Nxn, Bhlhe40, Tlr8, Nup93, Ch25h, Dusp4, Dusp9, Phtf1, Gda, Bdkrb1, Abcb1b, Slc36a3, Aebp2, Il31ra, Cd93, Dnajc24, Sphk1, Krt13,
Polr1a, Pla2g15, Wdr3, Ackr1, Lyar, Psat1, Btn2a2, Aurkaip1, Rasa3, Arc, Rrm1, Twist1, Fam43a, Stom, Snta1, Chaf1a, Ubxn4, Nrg1, Htr7, Tcof1, Wt1, Adss2, Hars1, Dpy19l1, Napa,
Htr3a, Bcap29, Creld2, Rftn1, Etv6, Cd200r1, Sele, Ctps1, Tango6, Ssb, Manf, Sh3pxd2b, Dctd, Gja1, Tspan4, Gusb, Tsn, Hat1, Slc3a2, Kcne4, Hnrnpc, Ccdc86, Plod1, Mcm4, Tmem119,
Baz1b, Adamts14, Zdhhc2, Dbh, Crtap, Nasp, Ftsj3, Syncrip, Arnt, Spata18, Orc2, Naa15, Chsy1, Mthfd1l, Acsl4, Gpr31, Ggt5, Chrd, Gpr55, Ddx41, Vps26a, Eif1ad, Grwd1, Syt12, Nap1l4,
Uhrf1, Pde6d, Abce1, Olfm1, Lgi2, Ddit4, Gapt, Ereg, Il33, Lrp8, Rnf183, Ppl, Cdh12, Fgd5, Pgk1, Nup54, Prr16, Tmed5, Rsl24d1, E2f7, Arl11, Gnpda1, Il11, Ints8, Cars1,
Serpinb10, Cdc6, Map3k6, Rad54l, Il17b, Ccne1, Sostdc1, Alg2, Rnh1, Kpnb1, Efemp2, Pdpn, Mettl16, Pinx1, B4galt1, Colgalt1, Rdh10, Duoxa2, Nol10, Tmem176b, Slc13a3, Shmt2, Rhoj, Abtb3, Hs2st1,
Tulp3, Zhx2, Nsun2, Gpx3, Tnfrsf9, Galnt18, Pappa, Prss22, Rrm2, Gtse1, Wnt11, Atad2, Ripk3, Usp39, Tmem184c, Vcan, Ctsc, Cct8, Hnrnpk, Mtnr1b, Gpm6b, Mcm3, Ecscr, Gpx2, Col18a1,
Wbp11, Dhrs13, Ppp1r9b, Mdk, Prps1, Osmr, Zmynd19, Ruvbl1, Pum3, Myof, Gstcd, Kcnj8, Phtf2, Nup155, Prrx1, Pak1ip1, Ipo5, Gemin5, Rab34, Layn, Il1r1, Wnt7b, Vwf, Ddx31, Lamb1,
Itpa, Pwp1, Pde10a, Tuba1b, Topbp1, Heatr1, Pcolce2, Nop9, Utp15, Nxph1, Eif4g3, Hsd11b1, Slc43a3, Ppp1r8, Slc39a6, Man2a1, Mtap, Septin9, Txnl1, Katnbl1, Medag, Mdfic, Tuba1c, Prickle1, Fanca,
Epb41, Fbxo4, Cd302, Rpl10, Tfdp1, Ipo9, Fgf23, Snrnp35, Cct6a, Stx18, Il24, Rbm28, Asf1b, Ddx39a, Las1l, Ckap4, Spon1, Heg1, Pcna, Trim15, Asap3, Nt5c1a, Wdr5, Nnmt, Limk1,
Igfbp4, Adarb1, Epb41l2, Gtpbp4, Cnih1, Ctsb, Metrn, Icos, Samd1, Trmt6, Mars1, Draxin, Adamts9, Tead4, Syt13, Cdc40, Sncaip, Bysl, Igfbp5, Wwc2, Chordc1, Hif1a, Esyt1, Eif4e, Fignl1,
Cd70, Pno1, Ctsl, F13a1, Pa2g4, Fabp5, Egln1, Piezo1, Rrn3, Ccr2, Ccr8, Sulf2, Tnfrsf12a, Nap1l1, Adamts4, Lhfpl1, Sh3kbp1, Ppm1g, Poglut1, Mmp19, Srsf1, Fkbp1a, Sdad1, Ywhag

Down-regulated or lower (100):
- Adamts16 (ADAM metallopeptidase with thrombospondin type 1 motif 16)
- Afm (afamin)
- Amt (aminomethyltransferase)
- Angel2 (angel homolog 2)
- Ano1 (anoctamin 1, calcium activated chloride channel)
- Ano9 (anoctamin 9)
- Araf (Araf proto-oncogene, serine/threonine kinase)
- Btnl9 (butyrophilin-like 9)
- C1qtnf3 (C1q and tumor necrosis factor related protein 3)
- Cabcoco1 (ciliary associated calcium binding coiled-coil 1)
- Camta2 (calmodulin binding transcription activator 2)
- Caskin2 (CASK-interacting protein 2)
- Cc2d2a (coiled-coil and C2 domain containing 2A)
- Ccdc9 (coiled-coil domain containing 9)
- Cfap52 (cilia and flagella associated protein 52)
- Cfap61 (cilia and flagella associated protein 61)
- Cntrl (centriolin)
- Crym (crystallin, mu)
- Dio1 (deiodinase, iodothyronine, type I)
- Dnajc28 (DnaJ heat shock protein family (Hsp40) member C28)
- Dqx1 (DEAQ RNA-dependent ATPase)
- Edn2 (endothelin 2)
- Efhb (EF hand domain family, member B)
- Eif4b (eukaryotic translation initiation factor 4B)
- Eppk1 (epiplakin 1)
- Etfbkmt (electron transfer flavoprotein beta subunit lysine methyltransferase)
- Etfrf1 (electron transfer flavoprotein regulatory factor 1)
- Fam227b (family with sequence similarity 227, member B)
- Fam98c (family with sequence similarity 98, member C)
- Far2 (fatty acyl CoA reductase 2)
- Fastk (Fas-activated serine/threonine kinase)
- Foxn3 (forkhead box N3)
- Frat1 (frequently rearranged in advanced T cell lymphomas)
- Fryl (FRY like transcription coactivator)
- Gnat2 (G protein subunit alpha transducin 2)
- Greb1l (growth regulation by estrogen in breast cancer-like)
- Grpel2 (GrpE-like 2, mitochondrial)
- Gtsf1 (gametocyte specific factor 1)
- Hdac11 (histone deacetylase 11)
- Hexd (hexosaminidase D)
- Hexim2 (hexamethylene bis-acetamide inducible 2)
- Hps4 (HPS4, biogenesis of lysosomal organelles complex 3 subunit 2)
- Htr6 (5-hydroxytryptamine (serotonin) receptor 6)
- Ihh (Indian hedgehog)
- Inafm1 (InaF motif containing 1)
- Kansl3 (KAT8 regulatory NSL complex subunit 3)
- Kazald1 (Kazal-type serine peptidase inhibitor domain 1)
- Mgst2 (microsomal glutathione S-transferase 2)
- Mlip (muscular LMNA-interacting protein)
- Mycbpap (MYCBP associated protein)
- Myom3 (myomesin family, member 3)
- Nadsyn1 (NAD synthetase 1)
- Nfib (nuclear factor I/B)
- Nhlrc4 (NHL repeat containing 4)
- Nkx6-1 (NK6 homeobox 1)
- Nutf2 (nuclear transport factor 2)
- Or13j1 (olfactory receptor family 13 subfamily J member 1)
- Oxgr1 (oxoglutarate (alpha-ketoglutarate) receptor 1)
- Parp16 (poly (ADP-ribose) polymerase family, member 16)
- Parp6 (poly (ADP-ribose) polymerase family, member 6)
- Pdk2 (pyruvate dehydrogenase kinase, isoenzyme 2)
- Pdzd7 (PDZ domain containing 7)
- Pierce2 (piercer of microtubule wall 2)
- Ppargc1a (peroxisome proliferative activated receptor, gamma, coactivator 1 alpha)
- Prdm10 (PR domain containing 10)
- Primpol (primase and polymerase (DNA-directed))
- Pttg1ip (pituitary tumor-transforming 1 interacting protein)
- Retreg1 (reticulophagy regulator 1)
- Rftn2 (raftlin family member 2)
- Rfxank (regulatory factor X-associated ankyrin-containing protein)
- Rita1 (RBPJ interacting and tubulin associated 1)
- Rnf212 (ring finger protein 212)
- Rnf212b (ring finger protein 212B)
- Rxfp2 (relaxin/insulin-like family peptide receptor 2)
- Sbds (SBDS ribosome maturation factor)
- Sh2b1 (SH2B adaptor protein 1)
- Sirt3 (sirtuin 3)
- Slc16a13 (solute carrier family 16 (monocarboxylic acid transporters), member 13)
- Spata17 (spermatogenesis associated 17)
- St6galnac2 (ST6 (alpha-N-acetyl-neuraminyl-2,3-beta-galactosyl-1,3)-N-acetylgalactosaminide alpha-2,6-sialyltransferase 2)
- Stx5a (syntaxin 5A)
- Tafazzin (tafazzin, phospholipid-lysophospholipid transacylase)
- Tinag (tubulointerstitial nephritis antigen)
- Tmem126b (transmembrane protein 126B)
- Tmem132d (transmembrane protein 132D)
- Tmem175 (transmembrane protein 175)
- Tmem25 (transmembrane protein 25)
- Tmem44 (transmembrane protein 44)
- Tmem82 (transmembrane protein 82)
- Txnip (thioredoxin interacting protein)
- Wipi2 (WD repeat domain, phosphoinositide interacting 2)
- Ypel1 (yippee like 1)
- Zbtb32 (zinc finger and BTB domain containing 32)
- Zfp467 (zinc finger protein 467)
- Zfp672 (zinc finger protein 672)
- Zfp711 (zinc finger protein 711)
- Zkscan1 (zinc finger with KRAB and SCAN domains 1)
- Zkscan14 (zinc finger with KRAB and SCAN domains 14)
- Zkscan4 (zinc finger with KRAB and SCAN domains 4)
- ZNF358
